Organism: Mus musculus (genes given as human orthologs)
Source: Harmonizome dataset GEO Signatures of Differentially Expressed Genes for Gene Perturbations
Set type: gene perturbation
Association: gene-gene associations by differential expression of gene A following perturbation of gene B
Measurement: gene expression by microarray

Increased expression (260):
AADAT, ADAM2, AGT, AJUBA, ALAS2, ALDH1A1, ALDOB, ALPK2, ANKFY1, APOBEC2, APOC4, ARL6IP4, ASB11, ASB5, ASIC5, ASTN1, ATP2A1, ATP8A2, B3GALT5, B4GALT3, BATF2, BCAP29, BCLAF1, BPIFA2, CA10,
CABP7, CACYBP, CALB1, CALHM5, CAMK1G, CAMP, CBLIF, CCNB3, CCR4, CD2, CDC25A, CDYL, CEL, CENPV, CEP20, CEP55, CFHR1, CHERP, CHRM3, CIDEB, CINP, CKM, CMA1, CNIH3, CNNM3,
CNR2, COL26A1, COPS7B, CPA2, CPA3, CRYM, CST7, CSTA, CTF1, CTSD, CYB561, CYBB, CYP1B1, CYP4F2, DAO, DBI, DDX6, DMRT1, DNASE1, DNMT3L, DPYD, DUSP26, EIF2AK2, EIF2AK3, EIF4H,
ELK4, ENAM, EPS15L1, EVA1C, EYA4, F2, FAABTP, FABP5, FABP6, FAM162A, FAM3D, FCGBP, FGF10, FGF16, FOXJ3, FOXO3, FPR1, FXYD1, GBF1, GCNT3, GGPS1, GK, GLRA4, GNG12, GNL2,
GPR50, GPS1, GTPBP3, GUCA1A, GZMK, HAO1, HDC, HEATR6, HEPH, HNF1A, HORMAD1, HOXB7, HOXD11, HSPBP1, HTR3B, IDO1, IL12A, IL20, IMPDH2, INTS13, INTS9, KCNK10, KLK4, KRT27, KRT34,
KRTAP1-3, KRTAP13-1, KRTAP15-1, KRTAP3-3, KYNU, LAMB2, LDAF1, LMX1B, LRRC2, LRRN1, LTB4R2, MBTPS1, MC1R, MED7, MEIG1, MEIS2, MET, MIA2, MIB2, MKLN1, MKRN2, MMAB, MORC1, MRI1, MS4A10,
MSMB, MYF5, MYF6, MYH1, MYH2, MYH4, MYOT, NAGK, NBR1, NCKAP1, NCKAP1L, NCR1, NHLH1, NIPSNAP2, NPR1, NR2E3, NTF3, NUSAP1, ORC1, ORMDL2, PACRG, PAFAH1B1, PAPOLA, PAPOLB, PBLD,
PBRM1, PCDH15, PCDHAC1, PCDHB1, PCDHB7, PDLIM4, PHPT1, PIK3C2G, PNO1, POLR2D, POU3F3, PPP2R2D, PRKX, PRL, PRR12, PSMA7, PSMG4, PUS10, PVALB, RAG1, RAG2, RASSF7, RLN1, RNF220, RPL13,
RPS3, S100G, SAA1, SARS1, SCN10A, SCN9A, SELP, SGCA, SGF29, SH2D1A, SHMT1, SIPA1, SLC13A1, SLC15A5, SLC22A3, SLC23A1, SLC26A5, SLC2A2, SLC45A2, SLC5A9, SLC60A1, SLC6A20, SLC6A5, SNAPC5, SNRPD1,
SOCS1, SPO11, SRSF6, STK31, SUCNR1, SUGP1, SULT1E1, TAB1, TINAG, TMEM100, TMEM150B, TMEM163, TMEM219, TMEM82, TNNC2, TNNT1, TNNT3, TPRKB, TRAM1L1, TRAT1, TRDMT1, TRIAP1, TRIM3, TRIP6, TSLP,
TSPAN31, TTN, TWSG1, UBE2R2, UQCRB, VIP, VSTM2B, WNT8B, XPO5, ZIC3

Decreased expression (214):
ABCC6 ACVR1 ADAM10 ADPGK AFF4 AGRP AKAP12 AKR1D1 AKT2 ALOXE3 ANAPC13 ANXA13 ARHGAP23 ASB14 ASB18 ATP5F1A ATP6AP2 BCO2 CA7 CAPN3 CASP14 CCDC102A CCDC70 CCDC93 CCM2
CCM2L CCNI CD2AP CDC50B CDH10 CDH16 CGGBP1 CHRNB3 CHRNB4 CHST3 CLCC1 CLIC3 COA5 COL10A1 CRYGS CTDSP1 CUEDC2 CYP4F8 DAP3 DBNL DCTN6 DHH DIXDC1 DKK2 DMP1
DNAJB2 DNM2 DPF1 DPYSL2 DPYSL5 EDC4 ELOVL2 ELP3 EREG EXOSC7 FAM131B FAM20B FAM227B FANCF FBL FBXL3 FGF5 FIGN FRZB GABRB1 GBX2 GLDC GPM6A GRK2 GRWD1
GYG1 GZMM HACD4 HBZ HELLS HLCS HNRNPLL HS3ST3A1 ICAM5 IFT38 IL12RB2 IL17B ILKAP INSM1 INSM2 INTS6 IRAG1 IRF1 KLK7 KRCC1 LHCGR LHX2 LRP5 LYZL4 MAGOH
MCF2 MESP2 METTL13 MFAP4 MGAT4C MKRN1 MMEL1 MORN3 MOV10L1 MPP4 MRPS21 MS4A6A MST1 MTERF2 MYO7B MYOZ3 MYZAP NDP NEDD1 NFATC3 NHERF2 NKX2-2 NLE1 NOA1 NOL11
NRCAM NTN4 NUDT1 NVL PAIP1 PARVB PAX5 PCDH8 PES1 PIGC PIP4K2B PLA2G15 PLA2G2F PLAG1 POLDIP2 PPCS PRADC1 PRG2 PRIMA1 PRSS35 PSMF1 PTEN PTPN23 PUS1 RAB11A
RBFOX2 RHPN2 RNF34 RPL13A RPL19 RPL23 RPL26 RPL3 RPP25 RPS6KB1 RPS6KB2 SALL4 SCIN SCN4A SCRT1 SDC3 SDHB SEC13 SENP3 SERPINB2 SERPIND1 SERPINF2 SH2B2 SHD SKIL
SLC22A4 SLC26A4 SLC37A3 SLC6A17 SLC6A8 SLC9D1 SNX30 SPICE1 SPRR3 SUB1 SUCLG1 TAS2R1 TBC1D19 TELO2 TENM3 TESK1 TM4SF5 TMEM45B TPBG TRIM32 TRPC1 TSN TUBG1 TXNDC17 UBAP2
USP10 USP11 USP4 USP5 VGLL1 VSNL1 WNT10B ZIC1 ZMYM4 ZNF281 ZNF287 ZNF394 ZNF474 ZNF672

Gene set: E2F3_KD_GDS4094_448_mouse_Mammary tumors (Myc-induced)
Study: GDS4094
Link: http://www.ncbi.nlm.nih.gov/geo/query/acc.cgi?acc=GDS4094
